Alpelisib_NCI-H2122
Homo sapiens, Harmonizome dataset Tahoe Therapeutics Tahoe 100M Perturbation Atlas

Alpelisib perturbation in NCI-H2122 cell line (Tahoe Therapeutics)

Set type: drug perturbation
Association: gene-drug perturbation associations by differential expression of gene following drug perturbation
Measurement: gene expression by RNA-seq

Increased expression (100):
TXNRD1, KYNU, AKAP13, ASPH, LIMCH1, ERO1A, EGFR, NAMPT, GAPDH, MAP4K4, DSCAM, AKAP12, VIM, FN1, BACE2, PABPC1, DDX60, NR3C1, EFNA5, SMURF1, SMAD3, TNPO1, TJP1, MGAT5, PRKCA,
TUSC3, RSPO3, MAST4, PDE4D, LMO7, ZBTB20, PLCB1, IGF1R, ARIH1, RNF213, B2M, SEMA3A, SERPINE2, NALF1, B4GALT5, FAM107B, RALGAPA2, FNDC3B, ITGB1, EXT1, RICTOR, ROCK1, PTK2, OASL, HSP90AB1,
OGA, DOCK4, TMSB10, PLOD2, GNPDA1, HDLBP, SLC38A1, GRAMD1B, BRIP1, AKAP9, HLA-B, LRRFIP1, MACC1, SPTBN1, SFTPA2, MYOF, UBR5, SOD2, RAD51B, APP, GULP1, ENO1, MTUS1, USP34, BNIP3L,
NCOR2, ATXN1, IGFBP3, RUNX1, YWHAZ, PDLIM5, PARD3, CALR, PITPNC1, TUFT1, SLC7A11, RPS8, MT2A, RPL35A, TEAD1, TXNIP, RGS6, NCOR1, FUS, SLC5A3, LCN2, RPL26, MYO1E, EPS8, TANK

Decreased expression (100):
GRB10, NDRG1, ATP2C2, LAMB3, CMIP, RAB11FIP1, PLAUR, ITGA2, NAV2, LAMC2, IGF2, PDE10A, WDR26, HSP90AA1, KLF5, CEMIP, SMOC1, MUC16, DENND1A, GOLGA4, GPRC5A, MARCHF7, FMNL2, ZNF292, BMAL2,
FNIP1, HNRNPU, CSNK1A1, VCL, WSB1, RCOR1, TNFRSF10B, MAGI2, UBA6, ZNF638, TSC22D2, LCORL, SVIL, CAMTA1, MYCBP2, IMMP2L, MCL1, MEF2A, MDM2, CDC73, MINDY2, XPO1, ERRFI1, NUMB, TBL1XR1,
P4HA1, NEDD4L, GFPT1, ATOSA, ROBO1, FTH1, CSDE1, BTG1, ANKRD10, FOXO1, MAP3K2, SETD2, PATJ, LOC112694756, FXR1, SYNE2, PAN3, TRA2A, TMEM41B, RBM47, PRELID2, ZFAND3, HSPA5, HIF1A, LMAN1,
PAG1, FTL, SAMD4A, ANXA2, EIF4G2, NBEA, RPS6, ANKRD11, SERPINA1, CEACAM5, MAML2, HSP90B1, AFDN, ABHD17C, GPC6, SERPINE1, KIAA1217, LNPEP, KIAA1671, OXR1, GBE1, BAIAP2L1, JMJD1C, KRT17, NEBL
